# Belzutifan_NCI-H2122

Organism: Homo sapiens
Source: Harmonizome dataset Tahoe Therapeutics Tahoe 100M Perturbation Atlas
Set type: drug perturbation
Association: gene-drug perturbation associations by differential expression of gene following drug perturbation
Measurement: gene expression by RNA-seq

Belzutifan perturbation in NCI-H2122 cell line (Tahoe Therapeutics)

Increased expression (100):
GAPDH, HLA-B, FTL, KYNU, TMSB10, MYO1E, VIM, FN1, LAMA4, SERPINE1, RSAD2, SMURF1, TGFBI, HERC4, ACTG1, EGFR, OSMR, RPS12, TJP1, STC1, JARID2, PLOD2, IGFBP3, SLC38A1, RPS23,
CEACAM5, B2M, PKM, MT2A, DOCK5, ELOF1, NPEPPS, S100A10, WAC, PARD3, ENO1, BPTF, GATAD2B, GNAS, BBX, TM4SF1, RPL9, B4GALT5, MYOF, TXNRD1, FTH1, RPS27, ZBTB38, SLC12A6, PDLIM5,
NALF1, BZW1, POTEF, EIF1, TPT1, PLAUR, P4HA1, ALCAM, ESYT2, SMAD2, RBM47, ZKSCAN1, RPS8, PITPNC1, RPS3, MEIS2, SLTM, CLDN4, MACC1, AKAP12, RPLP2, RIMKLB, MUC13, PRKCA, BIRC6,
CALU, SLC7A2, TFPI, RPL37, RPL32, TEAD1, BTG1, VPS72, ATP1B1, CTNND1, BABAM2, ZBTB43, IFIT3, RPL35A, TRIM56, RPL36, ELL2, MED13L, PCBP2, RAB7A, LOC112694756, RALGAPA2, PRRC2C, RPS6, ZC3HAV1

Decreased expression (100):
CEMIP, ATP2C2, PDE4D, ELF3, HNRNPU, SQSTM1, PTMA, GRB10, MDM2, LMO7, HSP90AA1, HNRNPA2B1, LAMB3, IGF1R, RAB11FIP1, MGAT5, SEMA3C, MUC16, ETS2, ATOSA, SPTBN1, APBB2, CD55, CMIP, ANKHD1,
MXD1, SPAG9, RORA, IER3, CA12, LIMCH1, PTPN12, EIF2S3, SCD, HOOK2, GLG1, IMMP2L, OGA, MAP4, CRIM1, DNAJC5, TANC2, SMARCC1, KMT2C, BCAS3, CLASP1, FAM107B, AHNAK, ERO1A, KIAA0319L,
JUN, BAIAP2L1, UBC, MIER1, NIPBL, ARID4B, RICTOR, F3, EIF4A3, WDR26, CAPN2, PAG1, ZNF638, MATR3, ADM, VCL, RAB10, RPL37A, GPATCH2L, NPM1, ERRFI1, GOLGA4, PNN, SYNE2, PDS5B,
BACE2, TJP2, NEDD4L, ZMYND8, SIPA1L1, GALNT2, FOXO1, AFDN, RUNX1, TBC1D8, LPGAT1, RPL4, CSDE1, CD2AP, CALR, INPP4B, BHLHE40, ZFAND3, S100A6, KTN1, ITGA2, NUCKS1, LRBA, HNRNPC, CFDP1
